# RPS4Y1

Organism: Homo sapiens
Source: CM4AI KOLF21J CRISPRi Gene Perturbation Atlas, Harmonizome

Up-regulated genes (228):
ABCG8, ABHD12B, ABI1, ABLIM3, ADGRL4, AGAP2, AJM1, ALG10B, ALOX5AP, AMH, ANGPTL3, ANKRD62, APOBEC4, AQP9, ARHGAP32, ASCL3, ATP2B3, B3GNT8, BDKRB1, BUB1B, C19orf12, C1orf232, C5orf46, CA12, CALB2,
CALR3, CCDC154, CCN3, CD22, CD79A, CDC27, CDH18, CDH5, CELA3B, CFAP126, CHRM1, CHRNA1, CLDN14, CLEC18B, CLIC5, CNR2, COLEC10, COQ7, CPSF4L, CPZ, CRB1, CST1, CST11, CUX2, CX3CL1,
CXCL1, CXCL13, CXCL2, CXCR4, CXorf65, CYP2C19, DEK, DLK2, DLL4, DLX2, DRC7, EBF3, EGR1, ENTPD8, ENTREP2, EXOC1L, FCAR, FDPS, FGF8, FIBIN, FMR1NB, FNDC5, FOS, FOXG1, FPR1,
G6PC1, GAPDH, GARIN6, GBP4, GDNF, GET4, GGT7, GHRH, GNB1L, GOLGA8M, GPR12, GPR75, GRAP, H2BC13, HBP1, HLA-DQA1, HPD, HPR, HRG, IL2RG, IP6K3, ITGBL1, KCNF1, KCNJ1, KDR,
KISS1, KLRF1, KRABD4, KRT77, LBP, LCN2, LCT, LMBRD2, LMNTD2, LOC124902436, LORICRIN, LRRC32, LRRC56, LRRC73, LYPD5, MAB21L3, MAP3K7CL, MAPKAPK3, MC5R, MGAM2, MOB3A, MORN1, MS4A15, MS4A5, MUC20,
MYBPC1, MYEOV, MYLK2, MYOM3, MYT1L, NANOS2, NAT16, NBEAL1, NIPAL4, NLRP10, NOX1, NPM2, NTNG1, OOSP1, OR1R1, OR9H1, OTC, OTOF, OVCH2, P2RY10, P2RY2, PABPC1L2B, PADI2, PCDHGA11, PDF,
PDGFB, PIK3CA, PLCD4, POU3F2, PRDM16, PRRX1, PRSS55, PRSS57, PTCD1, PTGER2, PYGM, RAB44, RASA4, RFPL1, RGS9BP, RIN1, RNASE11, RNF17, RPS6KA2, RREB1, SAG, SC5D, SCGB1A1, SDF2, SGCA,
SH3TC1, SHCBP1L, SIM1, SLC22A25, SLC51B, SLC5A11, SLC6A3, SLC7A9, SOCS3, SOX8, SPI1, STRIT1, STX12, SYTL5, TANC2, TAPBPL, TESMIN, TEX12, THPO, TIGD3, TMEM235, TMEM236, TMEM86A, TMIE, TMIGD3,
TMOD4, TMPRSS5, TNFRSF19, TPTE, TRIM9, TTC24, TTC36, TUBA4B, UBA7, UMODL1, UROC1, USP26, VCX3B, VPS37D, VSX2, YTHDC2, ZC2HC1B, ZC3H11D, ZEB2, ZG16, ZGRF1, ZMYND10, ZNF385D, ZNF396, ZNF440,
ZNF534, ZNG1F, ZSCAN4
